Markers Of Inferior Olivary Complex In Myelencephalon PMID22996553
Homo sapiens, Enrichr library HDSigDB Human 2021

Study: PMID:22996553
Set type: gene signatures collected for Huntington's disease research
Resource: https://www.hdinhd.org/

Genes (192):
DOK7, CPXM2, KITLG, RGS17, CRH, TOX2, TIPE3, CHRNA6, NPTXR, KIAA1217, C1QL1, ADRA1A, NUDT4, POU4F1, SLC36A1, CNR1, ADAM11, MB21D2, PTHLH, MLPH, CALB1, PLAAT1, RASGEF1B, SULF2, GPR4,
GDPD5, FMN1, DIRAS2, ASIC2, RRS1, CCER2, KCNG1, KCNA6, GPR88, LIN7A, STK17B, ADRA1D, PHACTR2, RBP4, NPTX1, MGAT5B, ASTN2, TMEM131L, ARL9, RPS6KA6, EYA1, OC90, ST6GAL2, SYNPR, SLC24A3,
GABRA4, LRRC4C, NREP, TMEM150C, FRAS1, TPD52L1, CLMP, PCSK1, ECEL1, GRIK3, KCNS1, PLCB4, RASL11B, EFHD2, FGF13, DES, COL25A1, PDLIM1, ACTR3B, CPLX2, HPGD, EYA4, CHRNA1, GPR139, SLC16A3,
BDNF, KIAA1549, KCNH7, FOXP2, MDGA1, SYK, CDH9, RBM20, NELL2, GRIN2A, CPNE8, CREB3L3, ETS2, PTPRR, PTPRO, ENC1, SEMA3D, DAB2IP, ADGRA1, CALB2, PRMT8, ANKRD34C, GPR26, LAMA3, PKP2,
USP53, CCDC3, WNK2, SEMA4F, NLK, AJAP1, GABRA2, IGSF3, XKR4, NRGN, RIT2, STBD1, DUSP6, TOX, GJD2, CACHD1, RTP1, CAMK2A, PPP1R1A, DOK1, GRK3, FABP7, ERC2, TMEM132B, CACNA1E,
GRIN3A, LRRC39, MICAL1, ARHGEF3, CHST9, HOXD3, PTPRH, CCDC85A, LMO7, SLC10A4, NECTIN3, SMPD3, PLD5, PAPPA, STXBP6, PKIB, CD302, TINCR, TAMALIN, STC2, VSTM2L, OPCML, ST8SIA6, TSPAN12, FOXP1,
POU4F3, PTK7, UNC5B, SVIL, PHYHIPL, FZD7, MARCHF4, GALNT17, YAP1, PRL, EPHA7, JPH1, CACNB3, LMO1, PAK1, KCNJ12, KCNJ18, NTRK3, HOXD1, SCN3A, FOXP4, GALNT10, KCNN2, KIT, TRPC3,
TENM3, NOS2, TNFSF11, RIMS4, FAM78B, PRKCA, SLC17A6, LRRC3B, LGI2, STAT6, CNIH3, SEL1L2, CASQ1, PIP5K1B, PPEF1, MSC, MYOF
